Gene set: Cd73 Effect Pancreatic Lines GSE117012 1
Species: Homo sapiens
Database: Enrichr library RNAseq Automatic GEO Signatures Human
Study: GSE117012
Set type: genes differentially expressed between conditions of a GEO RNA-seq study

Up-regulated or higher (250):
AARS1, AC010547.9, ACAT1, AGPAT1, ANXA7, APH1B, ATP6V1E2, ATXN7L3B, B3GNT7, BAHD1, BCL7B, BICD2, BIN3, BIRC5, BLOC1S6, BRPF1, C22orf46P, C9orf78, CASP7, CDC50A, CDH12, CDK14, CDK16, CEP164, CEP20,
CEP250, CFAP206, CFAP36, CHD5, CHST14, CNOT12, CP, CSTPP1, CTB-133G6.1, CTTN, CYP1B1, DBN1, DCBLD2, DDHD1, DDHD2, DENND5A, DHTKD1, DLG5, DNAAF4, DYNLL2, E2F1, EDC3, EEF1A2, EHMT1, EIF3CL,
ELAVL3, ELOA, ELP1, EMC6, EPB41L1, EPN1, ETAA1, ETFRF1, EXOC2, FAM32A, FGFR3, FKRP, FLOT2, FNBP1, FOXP4, FXR2, G3BP2, GANAB, GDF9, GDI1, GLE1, GNA11, GNAI2, GNG11, GOLGA2,
GOLGA8N, HABP4, HDAC1, HDLBP, HS2ST1, HSDL2, ICMT, IFT27, IFT52, IGFBPL1, ILRUN, IQCE, KDM2B, KHNYN, KIF1C, KIF3B, KIF3C, KLHDC10, KLHDC3, LONP2, LPCAT1, LRRIQ3, MAP2, MAP3K10, MAP3K2,
MAPK6, ME1, MEMO1, MESD, MEX3A, MEX3D, MFN1, MICAL2, MIMS2, MORN1, MRFAP1, MSL1, MTA1, MTM1, NDUFS2, NES, NME5, NOLC1, OGFR, OGFRL1, OPRD1, OXSR1, PAF1, PALM3, PCMTD2,
PCNX3, PDXDC1, PFKL, PGAP6, PHACTR2, PHF1, PIP4K2B, PKD2, PLA2G12A, PLEKHB2, POLR2C, POU5F1, PPP1R9B, PRDX4, PRKAA2, PRMT6, PTK2B, PTMS, R3HCC1, RAC1, RAPGEF1, RASA3, RGS19, RMDN1, ROCK1P1,
RP11-894J14.5, RPL23AP82, RRBP1, RTL8A, SF3B2, SHLD2, SIAH2, SIPA1L1, SLC25A20, SLC6A8, SLITRK6, SMARCAL1, SOX12, STK39, STX12, STX2, SUGP1, SYNC, SYS1-DBNDD2, TACC3, TBC1D10B, TBC1D9, TBC1D9B, TCF3, TENM2,
TESK1, THNSL2, TLE5, TLK2, TNS3, TPM4, TRAF3, TRIB3, TSHZ1, TSPYL5, TTC33, TUBA1A, TVP23B, UBAC1, UBE3A, UBP1, UNC45A, URGCP, USO1, USP42, VAT1, VOPP1, WBP11, WDR1, WDTC1,
WIPI2, WWP2, XPC, YAP1, YWHAH, ZBTB42, ZBTB5, ZCCHC3, ZCWPW1, ZDHHC16, ZDHHC18, ZFP62, ZFP90, ZKSCAN1, ZKSCAN2, ZNF134, ZNF160, ZNF17, ZNF18, ZNF184, ZNF227, ZNF229, ZNF248, ZNF25, ZNF267,
ZNF302, ZNF354A, ZNF41, ZNF45, ZNF484, ZNF512B, ZNF525, ZNF605, ZNF606, ZNF616, ZNF622, ZNF623, ZNF629, ZNF658B, ZNF664, ZNF681, ZNF71, ZNF721, ZNF765, ZNF845, ZNF860, ZNF876P, ZSCAN29, ZSWIM9, ZW10

Down-regulated or lower (250):
STOM, MAK, PARP14, RRN3P1, UBE2D1, KDF1, BRMS1L, C21orf91, PMP22, ZNF644, USP10, ANO9, REEP3, CHAMP1, AVL9, PLOD2, RTN4, CDK8, KRT18, EFNA1, SOCS2, ELF4, NRXN2, OAS3, TMEM14C,
NFKBIA, IL6ST, TLCD3A, PIK3CB, PKDCC, APOOL, RHEB, NETO2, RANGAP1, IFITM3, LOXL2, CTSC, FZD5, CDCP1, CD59, SSR1, CITED1, CEMP1, CLP1, KRT8, SNAP29, NOP2, UBE4A, TNFRSF10B, MFSD1,
LDHA, CDCA8, GALNT10, CYRIB, CHPF, ANKRD13C, JAK1, LRRC8B, CAMKV, KDM5B, FOXN2, ELF3, MAP3K14, IRF2, LHX1, MED17, SORL1, ABHD17C, XXYLT1, RAB5B, LHX6, TRIM25, RBMS1, IRF1, UBE2A,
MRPS2, DGKH, NPR1, PPM1J, IL4R, CCND1, DTX3L, KIF18B, MRPL34, GATA4, SOCS1, FNDC3B, EHD1, ICAM1, MAP2K3, CSF1, GALNT7, F2RL1, RMND5A, LACC1, WNT4, PCGF5, IRAK4, KCTD14, GCH1,
GDF15, APPL2, PDSS1, FCHO2, SLC16A1, ACBD7, MCOLN2, RP11-195E2.2, SLC36A1, CORO6, PARP10, PLAGL2, RB1, PPP2R1B, STK32B, ZC3H12A, ALDH1A3, EPHA2, EDN2, PLAU, ZNF331, DLL1, NRROS, SLC35F2, NFKB2,
ULBP3, RP11-1319K7.1, HRH1, SPATA2, AP1S3, CCDC163, EGFR, NFKBIE, SPPL2A, NT5E, SLC30A6, KIF11, SEMA4B, CRIM1, GNB5, PLAUR, KDELR3, ABCC4, LSM12, SRXN1, ELMOD2, TMEM14B, TRAM2, ATG16L1, GNG4,
CDKN1A, ITGA2, MFAP3, GADD45B, FAM222B, TMEM41A, SECISBP2L, RBM3, MROH7, PTGES, CHERP, SLC6A6, USP46, TEX15, MYD88, TERT, TNFAIP2, EDF1, TNF, TES, CASTOR1, APOBEC3B, GP1BB, MARK3, ADO,
TRIB1, EBI3, ZMAT3, CHCHD2, ISM2, TRABD2A, B2M, TAF4B, COL16A1, CISD2, POLE3, SLC47A1, CRK, ISOC1, MTFR2, LIMA1, LIFR, WT1, AGK, MARS2, KIRREL1, F2R, RPS16, TOMM6, STEAP3,
MGAT2, KCTD10, JUNB, CAPZA1, FAM234B, SKP2, ENG, LRRC8D, SMURF2, CAPN2, HAS3, NCEH1, LDLRAD3, PPP2CA, DUSP7, ELL2, CDKN1B, SERTAD2, TMX1, RP11-686D22.7, RPL38, MSMO1, DLL4, DUSP2, NMU,
HMGN1, SERBP1, LPIN1, HEG1, PIGH, GAS2L3, TAP2, RPRD2, OGT, SINHCAF, GSR, MRPS26, HPSE, QTRT2, SYNJ2, SIX4, SYN2, PXN, ANGPTL4, SMIM11B, VCL, ECE2, TUSC2, SDHD, UBE2I
